SA-1919710
Homo sapiens, Enrichr library LINCS L1000 Chem Pert Consensus Sigs

Set type: genes differentially expressed after treatment with a drug or compound
Resource: https://maayanlab.cloud/sigcom-lincs/#/Download

Up-regulated or higher (244):
ABCC3, ABCC4, ABLIM1, ACKR1, ADAMTS5, AGR2, AKR1C1, AKR1C2, AKR1C3, ALCAM, ALDH1A1, ANK2, APLP2, APOD, AQP1, ARHGEF6, ARL6IP5, ARMCX6, AUTS2, BCAT1, BCL3, BEX3, BHLHE41, BICC1, BTG1,
C1R, C1RL, C1S, C3, C7, CA12, CACNA1D, CADM1, CALML3, CCL20, CCN3, CD36, CDK2AP2, CDK4, CDKN1C, CDKN2A, CFB, CFD, CFI, CHI3L1, CHIT1, CHRNA3, CLEC2B, COL14A1, COL3A1,
COPG1, CP, CPM, CRISPLD2, CRTAP, CRYAB, CSTB, CTSK, CTTN, CXCL14, CXCL5, CXCL8, CYB5A, CYP1B1, CYP27B1, DCN, DCTN2, DDIT3, DEPTOR, DHCR24, DMTF1, EGFL6, EIF2S3, EIF3K, EIF5A,
EMX2, EPHA3, FABP4, FASTKD5, FBLN1, FBN2, FGB, FHL2, FLG, FMOD, FOXO4, FTH1, GAA, GBP2, GDF15, GLA, GOLGA8A, GOLM1, GPC3, GPNMB, GPX3, GPX4, GPX7, GULP1, HACD3,
HAVCR1, HDAC7, HMG20B, HOMER1, HOXC6, HPGD, IFI6, IGF1, IGFBP4, IGFBP5, IGFBP6, IL1R1, INTS3, ITGBL1, JAM3, JTB, KCNJ16, KRT14, KRT5, LAMB1, LDHB, LEPROT, LOX, LRRN3, LUM,
MAGED1, MAGED2, MAL, MAP2K7, MATN2, MDM2, MGAT4B, MITF, MMP7, MPZL1, MXRA5, MYLK, NCALD, NDRG1, NFATC3, NMU, NNMT, NOTCH2NLA, NPIPB3, NR2F6, NRCAM, NTRK2, NTS, NUPR1, P3H2,
P4HTM, PCOLCE, PDGFD, PDGFRA, PDZK1, PDZK1IP1, PEG10, PGGHG, PI3, PIK3IP1, PIP4K2B, PLA2G15, PLTP, PLXNA1, PLXNB1, PNPLA2, POLD4, PPL, PPOX, PRAME, PROS1, PSAT1, PTGDS, PTGIS, PTN,
PTX3, QPCT, RARRES1, RCBTB2, RELN, RGS13, RHOBTB3, RNF128, ROBO1, RUNX1T1, S100A2, SCD, SCGB1D2, SCGB2A1, SCGB2A2, SCNN1A, SELENOP, SEMA3C, SEMA5A, SFRP1, SGCE, SLC67A1, SLIT2, SLIT3, SMAD6,
SPINK1, SPRR1B, SQSTM1, SRC, STC2, STT3A, SULT1C2, SVEP1, SYT1, TCEAL9, TFF1, TFF3, THBS3, THBS4, TM4SF20, TNFRSF11B, TNNI2, TNS3, TP63, TPSAB1, TPSB2, TRIM29, TRIM38, TRPS1, TSC22D3,
TSPAN31, TTC39A, TUBB2B, TWIST1, TXNDC9, TXNIP, TYRP1, UCHL1, VAT1, VTCN1, WIF1, WSB1, XBP1, ZBTB20, ZNF117, ZNF43, ZNF586, ZNF83, ZNF91

Down-regulated or lower (246):
ABCE1, ABHD3, ACP5, ACSL3, ADAM19, ADAM9, ADM, ADRB2, AFG2B, AKAP11, AKAP12, ALDH1A3, ALDH2, ALDH3A2, AMD1, ANPEP, ANXA3, ANXA6, ARHGDIB, ARPP19, ASAP2, ATP6V1D, AXL, BLNK, CAV1,
CAV2, CCL5, CCN1, CCP110, CCR2, CD99, CDC37L1, CDC7, CDCA4, CDCP1, CDS1, CENPU, CEP170, CFAP20, CHMP5, CHN2, CHST1, CHSY1, CITED2, CKB, CLDN4, CLIC4, COBL, COG2, COTL1,
CSE1L, CSRP1, CTPS1, CUX2, CXCL10, CYCS, DACT1, DCK, DNAJA1, DNAJC9, DSE, DUSP5, DYRK3, DYSF, EFHD2, EIF1AY, EPHA2, EPN2, ERBIN, FBXL5, FCGR2A, FGFR3, FGL2, FJX1, FNBP1,
FOSB, FOSL1, FXYD3, FXYD5, G3BP1, GALNT3, GCLC, GCLM, GLIPR1, GLRX2, GNPTAB, GPN3, GPR183, GPRC5A, GREM1, HERC5, HHEX, HLA-DPA1, HLA-DQA1, HLA-DQB1, HLA-F, HMOX1, HSD17B6, HSPA13, HSPA6,
HSPE1, HSPH1, IER5, IFITM3, IL10RA, ITGA4, ITGA5, ITM2C, JMJD1C, KCTD5, KDM5D, KIF5B, KLF2, KLF4, KPNA2, KRT18, LDLRAP1, LGALS1, LSM5, LYPLA1, MAGEB2, MAN2B1, MCAM, MCFD2, MCM2,
MCM5, MCM6, MCOLN1, MDFIC, METRN, MLF1, MNAT1, MOK, MRPL20, MS4A6A, MSLN, MSMB, MTDH, MTHFD1, NACC2, NCF2, NDUFB6, NID1, NPTN, NPY1R, NUP155, OGDH, PALLD, PCK1, PCNA,
PER2, PHLDA1, PHLDA2, PIPOX, PLA2G2A, PLAC8, PLEK2, PLK2, PPID, PPP1R12A, PRC1, PRIM1, PRKAR1A, PRKCB, PSIP1, PSMD12, PSTPIP2, PTGER4, PTGES3, PWP1, PXMP2, RAB5C, RAB7A, RACGAP1, RAD23B,
RAP1GAP2, RASA1, RCOR1, RFC2, RGCC, RGS1, RHOB, RMI1, RNASE6, RNF11, RNF138, RNF167, ROCK2, RPA3, RPIA, RPS4Y1, RTN1, S100P, SEC23A, SERPINB2, SERPINB9, SERPINE1, SERPINE2, SH2B3, SH3BP4,
SH3GL3, SHROOM2, SHTN1, SLBP, SLC22A4, SMTN, SMURF2, SNX10, SOCS2, SOX9, SP3, SPATS2L, SPEN, SPTSSA, SRGN, STK17A, STK38L, STOM, STX1A, SUB1, TCTA, TGFA, THAP11, TIGAR, TLR4,
TMEM123, TMEM158, TMPO, TNFSF4, TRIB1, TRIM36, TVP23B, TXNL4B, TXNRD1, TYMS, UBB, UBE2J1, UBE2K, UBE3C, UNG, VCL, WASHC4, WDR47, WSB2, YME1L1, ZFR
